Organism: Homo sapiens
Source: Harmonizome dataset LINCS L1000 CMAP Signatures of Differentially Expressed Genes for Small Molecules
Set type: small molecule perturbation
Association: gene-small molecule associations by differential expression of gene following small molecule perturbation
Measurement: gene expression by L1000 assay

Increased expression (10):
ARG2 CAST CCNA1 OSBPL10 P2RX5 SHB SLC2A5 SPON2 SUPV3L1 TBC1D9

Decreased expression (14):
1060P11.3 ALCAM BHLHE40 CCND1 DUSP4 LTBP3 NME4 PEBP1 PFKL PIP SLC27A2 TENT5A TYRP1 ZBTB20

Gene set: BRD-K02581333_Protein Tyrosine Phosphatase Inhibitor IV_PC3_24.0_h_10.0_um
